Organism: Homo sapiens
Source: Enrichr library LINCS L1000 Chem Pert
Set type: genes differentially expressed after treatment with a drug or compound
Resource: https://clue.io/

Up-regulated or higher (68):
- ABI2 (abl interactor 2)
- ADH5 (alcohol dehydrogenase 5 (class III), chi polypeptide)
- ADRB3 (adrenoceptor beta 3)
- ADSS2 (adenylosuccinate synthase 2)
- AKR1C1 (aldo-keto reductase family 1 member C1)
- ARFRP1 (ARF related protein 1)
- ARHGEF18 (Rho/Rac guanine nucleotide exchange factor 18)
- ASAP3 (ArfGAP with SH3 domain, ankyrin repeat and PH domain 3)
- ATF4 (activating transcription factor 4)
- ATF5 (activating transcription factor 5)
- ATF7IP (activating transcription factor 7 interacting protein)
- BBLN (bublin coiled coil protein)
- BFAR (bifunctional apoptosis regulator)
- BHMT (betaine--homocysteine S-methyltransferase)
- BIRC3 (baculoviral IAP repeat containing 3)
- BMP10 (bone morphogenetic protein 10)
- C1orf35 (chromosome 1 open reading frame 35)
- C5 (complement C5)
- CASR (calcium sensing receptor)
- CASS4 (Cas scaffold protein family member 4)
- CBFA2T2 (CBFA2/RUNX1 partner transcriptional co-repressor 2)
- CCL5 (C-C motif chemokine ligand 5)
- CCNB1 (cyclin B1)
- CDH2 (cadherin 2)
- CDK6 (cyclin dependent kinase 6)
- CDKN1B (cyclin dependent kinase inhibitor 1B)
- CEP85 (centrosomal protein 85)
- CHRNG (cholinergic receptor nicotinic gamma subunit)
- CILP (cartilage intermediate layer protein)
- CNOT8 (CCR4-NOT transcription complex subunit 8)
- CPN2 (carboxypeptidase N subunit 2)
- CSNK1A1 (casein kinase 1 alpha 1)
- DENR (density regulated re-initiation and release factor)
- DIMT1 (DIM1 rRNA methyltransferase and ribosome maturation factor)
- DLEC1 (DLEC1 cilia and flagella associated protein)
- DRD1 (dopamine receptor D1)
- DSG2 (desmoglein 2)
- EDA (ectodysplasin A)
- EHMT1 (euchromatic histone lysine methyltransferase 1)
- EPOR (erythropoietin receptor)
- ETF1 (eukaryotic translation termination factor 1)
- FAM149B1 (family with sequence similarity 149 member B1)
- FPGS (folylpolyglutamate synthase)
- FTSJ1 (FtsJ RNA 2'-O-methyltransferase 1)
- GDI2 (GDP dissociation inhibitor 2)
- GHRHR (growth hormone releasing hormone receptor)
- GLO1 (glyoxalase I)
- GLP2R (glucagon like peptide 2 receptor)
- GTSE1 (G2 and S-phase expressed 1)
- GYG2 (glycogenin 2)
- HCN2 (hyperpolarization activated cyclic nucleotide gated potassium and sodium channel 2)
- HLA-DRA (major histocompatibility complex, class II, DR alpha)
- HMGCS1 (3-hydroxy-3-methylglutaryl-CoA synthase 1)
- HSD17B12 (hydroxysteroid 17-beta dehydrogenase 12)
- IL16 (interleukin 16)
- ITFG2 (integrin alpha FG-GAP repeat containing 2)
- ITGB3 (integrin subunit beta 3)
- LDB3 (LIM domain binding 3)
- MNAT1 (MNAT1 component of CDK activating kinase)
- MSRA (methionine sulfoxide reductase A)
- NAXD (NAD(P)HX dehydratase)
- NOTCH1 (notch receptor 1)
- NRTN (neurturin)
- PARD3 (par-3 family cell polarity regulator)
- PMAIP1 (phorbol-12-myristate-13-acetate-induced protein 1)
- PTK2B (protein tyrosine kinase 2 beta)
- RAB11FIP2 (RAB11 family interacting protein 2)
- TFDP1 (transcription factor Dp-1)

Down-regulated or lower (31):
- AHSA1 (activator of HSP90 ATPase activity 1)
- ALMS1 (ALMS1 centrosome and basal body associated protein)
- CACNA1I (calcium voltage-gated channel subunit alpha1 I)
- CCKAR (cholecystokinin A receptor)
- CHML (CHM like Rab escort protein)
- COX7B (cytochrome c oxidase subunit 7B)
- CPSF6 (cleavage and polyadenylation specific factor 6)
- CPT1A (carnitine palmitoyltransferase 1A)
- CUL9 (cullin 9)
- DDR2 (discoidin domain receptor tyrosine kinase 2)
- DTNB (dystrobrevin beta)
- HUNK (hormonally up-regulated Neu-associated kinase)
- HUS1 (HUS1 checkpoint clamp component)
- IFT122 (intraflagellar transport 122)
- IFT74 (intraflagellar transport 74)
- IFT81 (intraflagellar transport 81)
- ITGA8 (integrin subunit alpha 8)
- KARS1 (lysyl-tRNA synthetase 1)
- LIMK1 (LIM domain kinase 1)
- MPP3 (MAGUK p55 scaffold protein 3)
- NPAS2 (neuronal PAS domain protein 2)
- NTRK2 (neurotrophic receptor tyrosine kinase 2)
- OR10J1 (olfactory receptor family 10 subfamily J member 1)
- PSEN2 (presenilin 2)
- PUS7L (pseudouridine synthase 7 like)
- PYCR3 (pyrroline-5-carboxylate reductase 3)
- RB1 (RB transcriptional corepressor 1)
- TAF6 (TATA-box binding protein associated factor 6)
- TBC1D1 (TBC1 domain family member 1)
- TP53BP1 (tumor protein p53 binding protein 1)
- ZNF33B (zinc finger protein 33B)

Gene set: CPC019 HA1E 6H-BRD-K51556300-10.0
